Gene set: CRCGN016_MCF10A.TP53.M_24H:M12
Species: Homo sapiens
Database: Harmonizome dataset Carcinogenome Chemical Perturbation Carcinogenicity Signatures
Description: dibromomannitol 11.09 um perturbation at 24 h in MCF10A.TP53.M (Carcinogenome)
Set type: small molecule perturbation
Association: gene-small molecule perturbation associations by differential expression of gene following small molecule perturbation
Measurement: gene expression by L1000 assay

Increased expression (305):
HSD17B11 PLCB3 CCP110 MEF2C TCFL5 PTPN20 GET1 CHAF1B VAV3 RRS1 FZD7 SNAP25 ANGPTL7 ELAVL2 PRPF39 TLCD3A PCDHB12 WDR4 BARX2 MELTF NEMF DCAF17 CYP2W1 ARID5B IL5
PRH1 MORC3 DHRS2 CALCB ADARB2 HTR1F MUC7 MYL3 SLC17A6 HBA1 AGO4 EDEM1 FBXO22 VCPIP1 LSM14B APOBEC3F SMR3A FBXW7 DDX42 MICALL1 DEPDC5 PCDHB13 DENND3 LIMD1 CTNNAL1
MBIP FAM124B ARHGAP19 SIGLEC5 GAS7 PWP2 BUB1B UBQLN2 HKDC1 PRR3 DNAAF3 NYNRIN MIA EAPP CWC25 EBF2 TMLHE MCF2 CCL1 SRC ADGRB1 IL17B WDR91 UNC5C B4GALT6
CEP72 GUCY2C MAP7 FXYD7 SMR3B VSNL1 PCDHB6 CYP2R1 TTLL7 CASP2 NR3C1 SESN1 PIGZ ZNF556 NPIPB6 SNAP91 CAMKMT SSBP2 ATXN7L1 ABCA3 CADM1 TXNL4B CDH8 BAG4 APBA1
KCNJ13 GUCA1B THRAP3 KCNJ6 TPM3 PPP4R3B PADI3 KRT36 STX11 NEFM PRX SBNO1 IL13 TUBA8 PPP1R3A SYNJ1 COL9A3 OR10H1 UBR7 PFKFB4 MTM1 PRKCE ST3GAL5 MYO19 ASH1L
MAP3K1 NAP1L2 KCNH4 PHF24 KIFC3 IL22RA1 SHC1 RELB TLR6 PCDHB3 SLC35F5 CSPG4 IKZF4 SOD1 COX6A2 CORO1A CYP1A1 RAPGEF1 CACNA1D HLA-DOA POLK TOGARAM1 RNLS ITGA10 HAVCR1
SLC6A11 IKZF3 TRIM36 FOXD2 CASQ1 BMP15 PSMD10 LGALS14 CCT6B NDST4 CALY LCT CEND1 SPAG6 TBX2 HLCS LPO SPINT4 SYN1 SHOX CENPC SYNPO2L MCOLN1 KIF16B MPIG6B
CPLANE1 PI15 NXPE3 NGFR KCNG2 ERCC6 CEP97 NEFL HOOK1 PCDHGA3 FGFR3 TRDN SCGB1A1 SLC26A2 SGCB MYLK3 DCAKD CRISP3 FRK ANKRD34C TRAPPC10 MINDY3 TRAIP DEF6 PEX5L
RAD51D DGKG KRT75 KERA DOCK5 PLEKHA4 PIP5K1B RUNX2 TUBG2 NYX ADAM10 MINAR1 ADGRE3 FOCAD PRB4 RHOBTB2 DNAAF2 COMP PTPRJ IL12A ABI3BP MAP3K14 HNRNPUL2 PHF14 PRDM5
KRT3 TCTN3 INPP5D KLHL9 INCENP CNTN5 BBS7 TCP11L1 ADPRH LILRA2 TADA2A GAA LILRA6 NIPSNAP3B CLCN2 TDRKH BMP3 ARAP1 LMTK1 EYA3 HOXA2 PRAME NCF4 STARD13 GJA3
ADO AP1B1 SV2B QTRT2 PHLPP1 ARHGAP11A KLHL41 SLC24A4 TOMM34 NKX2-8 CYP26B1 E2F2 ZNF571 SUV39H2 TBR1 STAT2 FZD8 PLD3 PAX9 ST8SIA4 ZNF236 OVOL1 MCM9 POLR1D HOXC13
RPL39L WIF1 KCNQ4 MATN4 RUNDC3B UGT2B17 ZBTB14 BCL2L10 CRH TCHH GABPA KCNA2 ITGA9 CHRNA5 CACNG2 GDF5 PRRG3 GPATCH8 MYOT INPP4B LTN1 MATN1 CNRIP1 PIGT AMHR2
KAT7 TSPYL4 CALCA HSF2 PHF3

Decreased expression (72):
ADH5, COG2, DERA, LAP3, SLC35A1, SLC4A1, CHIC2, POLR2I, GUK1, MT1X, FIS1, ZDHHC4, NPDC1, PUF60, MSN, MMADHC, TRAPPC12, KCNK1, CDK8, SLC35F2, SEC24B, GTPBP8, RAB5IF, GNPAT, GOLT1B,
AIMP2, MT2A, TIMCC, H2AZ1, TOM1L1, ACOT9, EIPR1, SAA2, ALAS2, IGFBP7, CYBC1, CYCS, NXT1, ADI1, TFRC, PTGDS, RDH14, RNF187, TXNDC9, KIF14, NUP85, MAT2A, FECH, COTL1, BAG3,
KRT14, MSMO1, CD81, MRPS2, BLOC1S1, USP3, EXOSC8, MT1G, RARS1, DNALI1, CCNB2, SRFBP1, MT1E, ELAC2, SLC25A46, DNAJA3, TTC13, AMZ2, MRPS16, DNAJC11, AKR7A2, TSNAX
